Organism: Homo sapiens
Source: Enrichr library RNA-Seq Disease Gene and Drug Signatures from GEO
Set type: genes differentially expressed between conditions of a GEO RNA-seq study
Resource: http://www.ncbi.nlm.nih.gov/geo/

Up-regulated or higher (496):
AARS1, ABCB6, ABCC2, ABCC3, ABHD2, ABHD4, AC010970, ACOT13, ACSL1, ACTN4, ACTR3, ADAM9, ADCY6, ADGRF1, ADGRG1, ADI1, AGPAT2, AGR2, AGRN, AHCYL1, AHNAK, AJUBA, AKR1A1, AKR1C1, AKR1C2,
ALDH1A1, ALDH1L2, ALDH3A2, ALDH3B1, AMOTL2, ANXA1, ANXA2, APLP2, ARCN1, ARFGAP1, ARHGAP35, ARHGEF17, ARL6IP1, ARPC1B, ASNS, ASS1, ATF6B, ATP1A1, ATP1B1, ATP5F1B, ATP5MC2, ATP5PD, ATP6AP1, B4GALT1, BAIAP2L1,
BASP1, BAZ2A, BCAP31, BCL9L, BHMT2, BLVRB, BMF, BRD2, BROX, BSG, C6orf62, CABYR, CALCOCO2, CANX, CBS, CBX1, CBX2, CBX4, CBX5, CCNJL, CCNL2, CCPG1, CD24, CDH1, CDK2AP2,
CDK5RAP3, CEACAM6, CGN, CH507-42P11, CHCHD2, CHD2, CHMP1B, CLASP1, CLCN3, CLDN4, CLDN8, CLIC4, CMBL, CNOT1, COPA, COPB1, COPB2, COPG1, COX7C, COX8A, CPNE1, CPT1A, CREB3L2, CREG1, CSDE1,
CTDSP2, CTNNA1, CTNND1, CTSD, CYB561, CYP1A1, CYP1B1, CYP4F11, DAZAP2, DCAF11, DCAF12, DCAF7, DCAF8, DDIT4, DDOST, DDX17, DENND3, DHCR24, DIDO1, DNAJB2, DNAJB4, DSP, DSTN, DYNC1H1, EDC3,
EEF1B2, EEF1G, EIF1, EIF2AK1, EIF3E, EIF3H, EIF3L, EIF4B, ELF3, ENSA, EPCAM, EPHB4, EPHX1, EPRS1, EPS8L2, ERBB2, ERBB3, ERBIN, ERGIC3, ERP29, ESRP1, ESYT2, EXOC4, FAM114A1, FASTK,
FAU, FDFT1, FKBP8, FNBP1L, FSCN1, FTH1, FTL, FURIN, G6PD, GAA, GABARAPL1, GANAB, GAPDH, GARS1, GBA1, GCLC, GCLM, GFPT1, GHITM, GIGYF1, GNAS, GNB1, GOLGA2, GOLGB1, GPBP1L1,
GPR107, GPRC5A, GPT2, GPX2, GPX4, GRHL2, GSE1, GSR, GSTP1, GTPBP2, GULP1, HAX1, HDGF, HDLBP, HID1, HINT1, HLA-C, HMGCR, HMGCS1, HMMR, HNRNPA0, HNRNPH1, HSP90B1, HSPA5, HSPA9,
HUWE1, HYOU1, IARS1, IDH1, IDH2, IDI1, IFRD1, IK, IMPA2, INHBB, INPPL1, ITGA3, JPT2, JUP, KANSL3, KDELR2, KDM2A, KDM4A, KIAA0319, KIT, KRT4, KRT7, KRT8, KTN1, LAMA5,
LAPTM4A, LARP1, LARP4B, LARS1, LFNG, LIMCH1, LITAF, LMAN2, LONP1, LPIN2, LRP5, LRRC8D, LTAP1, MAF1, MAP2, MARS1, MBTPS1, ME1, MEF2D, MEGF9, MFF, MGAT4B, MGST1, MIA2, MIF,
MKNK2, MLEC, MORF4L1, MPPE1, MRPL24, MT-CO1, MT-CO2, MT1X, MT2A, MTHFD2, MYL6, MYO10, NACA, NADK, NBR1, NCKAP1, NFE2L1, NGRN, NHSL3, NIBAN1, NIPSNAP1, NIT2, NKX2-1, NOTCH2, NRDC,
NSD1, NT5C2, NUMA1, OAZ1, OGA, OGT, OPN3, OS9, OSBPL9, P2RY6, P4HB, PABPC1, PACS1, PARP6, PCBP2, PCK2, PDIA3, PDIA4, PEG10, PERP, PGD, PHGDH, PHKB, PIEZO1, PILRB,
PIP5K1A, PLD3, PLXNB2, POLR2A, POR, PPDPF, PPIA, PPL, PPME1, PPP4R3B, PRDX1, PRDX5, PRDX6, PRPF6, PRRC2B, PSAP, PSAT1, PTGR1, PTPRF, PYCR1, RAB10, RAB5B, RAB6A, RABGAP1L, RACK1,
RAD21, RASAL2, RBM47, RBMS1, RCC2, RGP1, RHOBTB2, RHOBTB3, RNF187, RNF213, RPL10, RPL10A, RPL11, RPL12, RPL13, RPL13A, RPL15, RPL18A, RPL19, RPL23A, RPL29, RPL3, RPL30, RPL31, RPL37A,
RPL39, RPL4, RPL41, RPL5, RPL7, RPL7A, RPL8, RPL9, RPLP0, RPLP1, RPLP2, RPN2, RPS10, RPS11, RPS12, RPS14, RPS16, RPS17, RPS18, RPS19, RPS2, RPS23, RPS25, RPS27, RPS27A,
RPS29, RPS3, RPS3A, RPS4X, RPS6, RPS8, RPSA, RTN3, S100A10, SARS1, SCARB2, SCNN1A, SDHC, SEC22B, SEC24C, SEC61A1, SEL1L, SEL1L3, SEMA4C, SERF2, SERP1, SERTAD2, SETD5, SH3BP4, SH3GLB2,
SHMT2, SHTN1, SIN3A, SKP1, SLC1A4, SLC1A5, SLC25A3, SLC25A36, SLC25A6, SLC26A2, SLC2A4RG, SLC31A1, SLC35A3, SLC35B1, SLC35E2B, SLC38A1, SLC38A10, SLC38A2, SLC39A7, SLC3A2, SLC50A1, SLC6A6, SLC6A9, SLC7A11, SLC7A5,
SMARCC2, SMIM14, SND1, SNRNP200, SOD1, SORT1, SPINT2, SPP1, SQLE, SREBF2, SRP14, SRP54, SRPRA, SSR1, SSR2, SSR3, ST13, STARD7, STC2, STT3A, STT3B, SUMF2, SURF4, SYVN1, TALDO1,
TARS1, TAX1BP1, TCEA1, TDP2, TES, TFG, TM9SF2, TM9SF3, TMBIM6, TMED10, TMED9, TMEM45B, TMEM59, TMEM63B, TMEM9, TNRC18, TOB1, TOX4, TP53I3, TPR, TPT1, TRAM1, TRIB3, TSKU, TSPAN13,
TTC3, TXN, TXNRD1, UBB, UBE2H, UBE4B, UBXN4, UCHL1, UGDH, UGT1A6, ULK1, USO1, VPS28, WARS1, WBP2, WFS1, XBP1, XPOT, ZC3HAV1, ZFAND5, ZNF664

Down-regulated or lower (497):
EIF5A UBC ZNF207 PAICS BIRC3 MRPL20 PKM FABP5 CNN3 PFKM CAPN8 TTLL12 BAG3 CDK4 DPYSL3 DHX15 RPL24 TUBA1C NMD3 TCOF1 TM4SF1 CTSC PFN1 PA2G4 EIF4A1
MPRIP IMP4 NCLN SLC29A1 ARHGDIA TSPAN3 GALNT2 C11orf98 DDX21 C19orf48P KPNB1 SUB1 SUMO2 MYEOV EBNA1BP2 EIF3C ODC1 PRMT1 BZW2 HMGN2 RAC1 PRMT5 SUMO3 NUP205 TMEM109
CDC20 DNAJB1 HMGA1 BMS1 IMPDH2 SCEL HNRNPU VCL TOP2A HNRNPDL GPATCH4 EIF3A VOPP1 GPI SDC1 EEF1D SRSF1 CFL1 RABGGTB ATP5MC3 IPO5 MTATP6P1 VCP RANGAP1 RPL7L1
HSPA4 TOP1 NCAPH TRAP1 CALM1 AUP1 CAP1 ELOVL1 OAT MYH9 MYBBP1A RNPS1 MT-CYB RRM1 ETF1 ATAD2 PLXNA1 LRRC59 NME1 ISG20L2 DHX9 PNN SET DUS1L TAP2
LRRC8B POP1 BRIX1 ILF2 YBX3 STEAP1 CHORDC1 CS TNC MICAL2 EIF5B SRXN1 MT-ND3 NOLC1 TRIM16L FOSL1 NOP56 ETS2 U2AF2 FASTKD4 SLC27A4 GOT2 AKAP12 HNRNPK NAA50
CALM2 EPHA2 UTP4 RPS6KA4 PCNA TOMM5 SFPQ PPM1G ACTB NETO2 ACTN1 BCCIP SFXN1 MT-ND4L AKAP1 TRIM28 C1QBP IER3 RSL1D1 ATAD3B MT-ATP6 MYO1B SRRT HNRNPC URB1
SYNCRIP MT-CO3 IPO7 HACD3 FTSJ3 DGKD ILF3 PHB1 MYBL2 NOP2 TONSL PSMD1 MCM4 ANLN ST14 SLC35F2 POLR3G UBAP2L PVR TSR1 MCM6 POLR1A DCTPP1 VDR TUBA1B
CCT5 PSME3 TUBB6 PYGB IGFBP4 SLC39A1 DESI1 TAGLN2 NUP93 IDH3A SNRPD1 ALDH1B1 DNAAF5 EIF4G1 AK2 NUP210 HSP90AB1 EEF1A2 MALL TGFBI PNPT1 MCM3 SLC35A4 ABCF1 SLC16A1
S100A11 CCT3 PNO1 G3BP1 GRAMD1B DDX39A RAI14 ALDOA HNRNPA2B1 RRP12 KPNA2 PKMYT1 SUPT16H CYCS UPP1 LDHA TNIP1 C11orf24 ZWILCH PSMB5 CAPN2 MCM5 CDK1 TUBA4A ABCF2
MATR3 CACYBP NUP188 SRSF7 SRM ANP32E TNPO2 MSN BAZ1A SNU13 AQP3 DPH2 ATAD3A MACC1 VARS1 CDC42SE1 SOWAHC DNAJC2 GALNT6 HNRNPUL1 HNRNPD MT-ND4 HIP1 HSPE1 HSPA8
XPO5 CTTN NPM3 ENO1 CSE1L UHRF1 STIP1 CCT8 IL6ST EZR ANP32A TNFRSF21 RANBP1 NOC3L PLK1 ATP5PB CCT2 MEST BIN1 PCBP1 AEN PPIB SLC25A5 FEN1 EIF4H
FHL2 NFKB2 SRPK1 MYC SORD PPA1 DUT ABR AZIN1 SLC2A1 MT-ND2 NCAPD3 FUS ANKRD39 F3 EGFR TMEM33 BTBD1 PTBP1 PPP2CA CXCL8 HSPD1 NFKBIA NOC2L POLR1E
MRTO4 CDC37 RAN MT-ND5 STK17A BCL3 IPO4 DSCC1 EIF3B CDC45 DDX5 PUF60 DNMT1 TYMS RRP1 TRIM25 HK2 NBN SERBP1 TUBB3 PTDSS1 PLK2 MCM7 HMGB1 ANP32B
YWHAG NOP16 MCL1 RBM12 ITGB1 LAD1 NUDC YWHAZ TUBB TFDP1 DYNLL1 PFKP SRSF3 HNRNPF MLPH XPO6 GALNT10 RTN4 PLAU TUBG1 CCND1 B4GALT2 HSPH1 GDF15 SF3B3
DNTTIP2 PHLDA2 KIFC3 ETV5 TPM3 RHOC MT-ND6 CLDN1 TIMCC WDR3 LETM1 SRRM2 PWP2 DNAJA1 CCDC86 FLNA SRSF2 TRIP13 CCT4 RBM14 DDX24 PLOD1 ICAM1 BUD23 EIF4E
BANF1 PNP MAPRE1 HSP90AA1 BOP1 BZW1 EIF2S1 PDCD11 NUCLEOLIN HNRNPA1 ZYX NIBAN2 PSMD11 IRAK1 ADRM1 PODXL2 MT-ATP8 GRWD1 MTHFD1 HNRNPA3 PPRC1 TNFRSF12A POLR1B HNRNPAB SIGMAR1
NPM1 FBL DDX11 MAT2A PGAM1 NQO1 LAMC2 CLN6 DDX56 CDCA5 EIF4G2 KRT18 DPP9 CHST15 RRM2 NAA15 OSMR OAS3 CTPS1 POLE3 PTMA GEMIN5 PSMD2 NAT10 PTGFRN
PMPCA EIF5 MFN2 FASN LARP4 EFTUD2 MKI67 GDI2 CCT7 RAD23B RRP7A FUBP1 CCT6A NOL6 LRP10 WDR77 WDR1 SSRP1 H3-3B RBM8A FGFBP1 RRP9 SEMA4B PITRM1 MRPL12
NASP SMAD3 TCP1 ALYREF NSUN2 PRELID1 TPI1 RRP1B AHCY PPIF RBMX PARP1 DKC1 SFN FKBP4 CTNNB1 WDR43 PHB2 PES1 DDX39B DIAPH1 LIF EIF6 ELAC2 ZHX1
NOP58 BCL7B PSMA4 TPM4 TFRC TOMM40 LMNB2 GFM1 ECT2 MRFAP1 PTGES3 VDAC1 GLS RCC1 CLUH SAT1 DAP3 PABPC4 TUBB4B VEGFA PFDN2 JPT1

Gene set: PBS-1086 & Erlotinib 11-18 GSE65420
Study: GSE65420
